Organism: Homo sapiens
Source: Enrichr library RNAseq Automatic GEO Signatures Human
Set type: genes differentially expressed between conditions of a GEO RNA-seq study

Up-regulated or higher (250):
ABCC3, AC007325.2, ACTA2, ADAMTS4, AMDHD2, ANGPTL4, ANKRD2, ANXA1, APOBEC3B, APOE, APOL1, APOL2, APOL3, APOL6, B2M, B3GAT3, BATF2, BIRC3, BST2, BTN3A1, BTN3A2, CASP7, CCL5, CCR10, CD24,
CDC27P3, CDKN2B, CFAP73, CFB, CH17-5A7.1, CH25H, CMPK2, CNN3, COMT, COXFA4L3, CTD-2132N18.3, CTSO, CYSTM1, DAPP1, DCST1, DDIT3, DDO, DDX43, DDX60, DDX60L, DHX58, DOC2A, DTX3L, EDEM3, EPB41L4B,
EPSTI1, ERAP1, ERAP2, ETV7, F12, FOLR1, FXYD3, GALNT12, GASK1A, GBP1, GBP4, GPR37, GSDMD, HDHD3, HELZ2, HERC5, HERC6, HLA-A, HLA-C, HLA-F, HSH2D, HSPB9, HYAL1, HYDIN, IDH3G,
IFI16, IFI27, IFI30, IFI35, IFI44, IFI44L, IFI6, IFIH1, IFIT1, IFIT2, IFIT3, IFIT5, IFITM1, IFITM2, IFITM3, IFNB1, IFNL1, IFNL2, IFNL3, IFNL4, IGHE, IL22RA1, IL32, IRF1, IRF7,
IRF9, ISG15, ISG20, KCNIP2, KCNN3, KLF4, KRT17, KRT17P2, KRT7, LAMB3, LAMP2, LAMP3, LAP3, LGALS3BP, LIF, LMNB1, MAP2, MAPK8IP2, MATN3, MEGF6, MOV10, MSH5, MT1X, MT2A, MTMR6,
MVP, MX1, MX2, NAV2, NLRC5, NOS3, NR3C1, NSUN5P1, OAS1, OAS2, OAS3, OASL, OGFR, OPLAH, OPN3, OPTN, OTOR, OTUD1, PARP10, PARP12, PARP14, PARP6, PARP9, PCED1B, PHF11,
PKD1L2, PKD1P1, PKD1P6, PLAAT4, PLSCR1, PML, PNPT1, PRODH, PRR15, PSD4, PSG9, PSMB8, PSMB9, RAB26, RAB3IL1, RAET1L, RASGRP2, RELB, RENBP, RHCG, RHEBL1, RHOH, RIGI, RMI2, RNASEH2A,
RORC, RP11-1212A22.1, RP11-123K3.4, RSAD2, RTL9, RTP4, S100A6, SAMD9, SAMD9L, SAMHD1, SAT1, SCN1B, SDR16C5, SECTM1, SFXN1, SHC2, SHFL, SLC15A3, SLC16A1, SLC25A35, SMAP2, SMIM29, SMTNL1, SOAT1, SP100,
SP110, SPATS2L, SPRY2, SPTBN4, STARD4, STAT1, STAT2, SWAP70, SYDE1, SYP, TAP1, TAP2, TDRD5, TDRD7, TDRP, TFEB, THSD7A, TIAM2, TLR3, TMEM106A, TNF, TNFAIP3, TNFRSF12A, TNFRSF14, TNFSF15,
TPK1, TPSP2, TRANK1, TRIM14, TRIM21, TRIM22, TRIM34, TRIM6, TRIM69, TRIP6, TRPC4, TYMP, UBA7, UBE2F-SCLY, UBE2L6, UNC93B1, USP18, VANGL2, VGF, VPS26C, XAF1, XXBAC-BPG246D15.9, ZDHHC1, ZFPM2, ZNF688

Down-regulated or lower (250):
ABAT, ABCC5, AC008522.1, ACADSB, ACO1, ACTR2, ACVR2B, AGPAT1, ALCAM, ANO6, ARL15, ARPP19, ATP7A, ATP8A2, ATRN, ATXN1, AZIN1, BICD2, BNIP2, BPNT2, BRAF, BRI3BP, BTBD1, CCDC150P1, CCDC177,
CCNT2, CDK17, CGNL1, CH17-140K24.5, CHMP3, CLN8, CLUHP10, CLUHP5, CMTM4, CPA4, CPD, CSF1, CTD-2021K4.1, CTNNBIP1, CUX1, CYFIP2, DCAF7, DCPH1, DDI2, DDX6, DENND6A, DICER1, DIPK2A, DNAH10, DNAH10OS,
DNAJB14, DNAJC22, DSC2, DUX4L19, EHF, EIF4EBP2, ELAPOR2, ELK3, ELOVL5, ENPP4, ENTPD5, ENTPD7, ERMP1, EXOC4, FAM117B, FAT4, FBXO21, FICD, FMN2, FN1, FRK, FRS2, FYTTD1, GABARAPL2, GABPA,
GALNT11, GALNT6, GLDC, GNB4, GNG10, GOLM2, GPAM, GPR37L1, GPRC5A, HDHD2, HEATR5A, HIC2, HMG20A, HNRNPA3, HS3ST3B1, IDS, IGFBP5, IGSF3, IPO8, ITGAV, JAK1, KCNJ3, KITLG, KLHL9, KREMEN1,
LEPROTL1, LIN28A, LMAN1, LOC102724594, LONP2, LONRF1, LONRF2, LRBA, MAN1A1, MAN1A2, MAOB, MARCHF8, MAVS, MBOAT2, MBTPS1, MBTPS2, MECP2, MEGF9, MEX3A, MIA3, MLEC, MSI2, MUC16, MYLK, NAP1L2,
NCAM2, NCOA3, NEK7, NEURL1, NGFR, NIPAL2, NRIP3, NT5DC2, NUAK1, OCRL, OLFM1, OR2C3, PARM1, PARVA, PATJ, PCDH18, PCDHA3, PCDHB13, PCDHB2, PCDHB5, PCDHB8, PCDHGB1, PDZK1, PEG10, PGAP1,
PGR, PHACTR2, PISD, PLAGL2, PLEKHA2, PLK2, POMK, PPID, PPIP5K2, PPM1F, PPM1L, PPP1R15B, PRKACB, PRKAR1A, PRKAR2A, PRKG1, PTBP3, PTPN3, PTPRJ, QSER1, RALGPS2, RANBP6, RAP2A, RASL11B, RBFOX2,
RBMS1, RCN2, REPS2, RFK, RHOBTB1, ROBO2, RP1-34B20.21, RP11-680E19.2, RP13-1032I1.10, RPS6KA6, RTN4, SACS, SDC2, SEPTIN8, SERINC1, SERTAD4, SESN1, SGPP1, SH3PXD2A, SLC22A23, SLC25A18, SLC35D1, SLC39A10, SLC40A1, SLC4A8,
SLC7A5, SLC9A2, SLC9A7, SMAD3, SMARCC1, SMC1A, SMIM14, SNAPC3, SNED1, SNX29, SORT1, SOX5, SPECC1L-ADORA2A, SPTLC2, SPTLC3, ST6GALNAC6, STEEP1, SUSD2, SYTL2, TAF9B, TAOK1, TATDN2P2, TC2N, TDG, TENM3,
TENT5C, TFDP2, TFRC, TGFBR1, TIPARP, TJP1, TMEM127, TMEM164, TNRC6C, TOR1B, TPBG, TSPAN13, TTYH3, TUBA1A, TULP4, TXNRD1, UGGT1, UNC119B, USP22, UST, VTCN1, XYLT2, ZNF511-PRAP1, ZNF703, ZNF778

Gene list: Lin28A Modulates Splicing Programs GSE71012 3
Study: GSE71012
